Organism: Rattus norvegicus
Source: Enrichr library DrugMatrix
Set type: genes differentially expressed in rat or human cells and tissues after a compound
Resource: https://ntp.niehs.nih.gov/drugmatrix/

Up-regulated or higher (246):
Abcc2, Abcf1, Abi1, Acta2, Acy1, Adh1c, Akr1a1, Anxa5, Ap3m1, Apoa5, Araf, Arih1, Armcx3, Atf3, Atp5mc1, Atp5mc2, Atp5po, Atp6ap2, Azgp1, Baat, Banf1, Bri3, Bzw1, C1qbp, Calm2,
Canx, Capn15, Casp4, Casp7, Ccng1, Cdkn1a, Cdv3l1, Cfi, Cfl1, Cisd3, Cldn3, Clpp, Cltc, Clu, Coa5, Cog2, Col18a1, Cope, Copg1, Copz1, Cox5a, Creld2, Ctsd, Cuta, Cyb5b,
Cyp3a23-3a1, Cyp4f6, Dars1, Ddx1, Degs1, Dennd5a, Dnajb9, Dnajc3, Dnase2b, Dohh, Dsp, Dus1l, Echs1, Eef1g, Eif2s1, Eif4a1, Eif5, Ephx1, Etf1, Fam111a, Fgb, Fkbp1a, Flna, Gadd45a, Gc,
Gclm, Gdi2, Ghdc, Glmp, Glod5, Gnb1, Gpnmb, Gpx2, Grn, Gsr, Gsta2, Gstm1, Gstp1, Gtpbp2, Hadhb, Hbp1, Herpud1, Hmga2, Hmgcr, Hmox1, Hnrnpa1, Hsd3b7, Hspa5, Hspb8, Ibsp,
Ifrd1, Isyna1, Itgb1, Kansl2, Kcna2, Kdelr1, Kti12, Lamtor1, Lars1, Lcn2, Lgals3, Mag, Manf, Map2k1, Map2k5, Mapk6, Mgat3, Mgst1, Mrps18b, Mrto4, Msmo1, Mtor, Ncaph2, Ndel1, Ndrg1,
Ndufb10, Nherf1, Npm1, Nr0b2, Nsun2, Nupr1, Odc1, Oser1, Ostf1, P4ha2, P4hb, Pdia3, Pdia4, Pdk1, Pdlim1, Pdrg1, Pecr, Pelo, Pgam1, Pgk1, Pgrmc1, Phlda3, Plat, Plekhb2, Plin3,
Plrg1, Pmm2, Polr1h, Popdc2, Ppp2r1b, Prcp, Prdx2, Prps1, Psma1, Psmb3, Psmd2, Ptgr1, Pts, Rab11a, Rab11b, Rab11fip5, Rack1, Rbpms2, Resf1, Retsat, Rexo2, Rexo4, RGD1564906, RGD1565157, Rhoa,
Rnh1, Rpl10, Rpl10a, Rpl29, Rps11, Rps15, Rps17, Rps3a, Rps6, Rps7-ps20, Rraga, Sae1, Samm50, Sars1, Sc5d, Scamp4, Sdf2l1, Sec11a, Sec11c, Sec22b, Septin2, Serp1, Serpina3m, Sgta, Shmt2,
Sigmar1, Slc25a3, Slc2a1, Slc39a4, Slc3a2, Slpi, Smad5, Smim7, Smpd1, Spcs3, Ssr3, Stat3, Stbd1, Supt16h, Tacr1, Tap1, Tfg, Timm8a1, Tmbim6, Tmed10, Tmed2, Tmem134, Tmem147, Tmem222, Tmem254,
Tpsb2, Trir, Tsc22d1, Tsn, Tst, Tuba1b, Tubb5, Uap1l1, Ube3c, Ubl4a, Ubqln1, Ugt2b15, Use1, Uso1, Usp3, Vapb, Vdac2, Vps25, Vps51, Ybx1, Ywhag

Down-regulated or lower (354):
Dynll1, Apoa1, Adam15, Dynlt3, Nme3, Cavin3, Comt, Man2a1, Xpo7, Slc4a4, Tmem183a, Pcbp1, Agrn, Tmem50a, Cd2ap, Ccl2, Vdac3, Cul3, Tagln, Vtn, Tsc22d4, Ctsl, Sft2d2, Nudt21, Atp5f1a,
Ndufb5, Dync1li2, Kpna3, Diaph1, Sub1, Morc3, Ube2b, Pdcd6, Mxd4, Cxcl1, Rmi1, Cib1, Bud31, Nedd8, Dalrd3, Mterf4, Hmgn1, Pyroxd2, Ubl3, Cyp2c22, Cxcl9, Urah, HIAT1, Slc40a1, LOC685548,
Glb1, Sparc, Eif4e2, Ptpn11, Hp, Ldhd, Serpina3n, F10, Havcr1, Slc22a18, Plpp2, Raly, Esd, Selenop, Ndufb7, Atp5mc3, Hsd17b6, Tes, Stap2, Sdcbp, Tcea3, Armc10, Rbp1, Serpina3c, Hspe1,
Ldha, Ptpa, Cr1l, Osgin1, Pon1, Tmem256, Pawr, Nipsnap3a, Cycs, Tceal8, Tspan3, Adss2, Sod1, Bsg, Mif, Shfl, Tln1, Pfdn5, Rnf128, Hmg20b, Gpm6a, Cdk11bl1, Txn1, Kank1, S100a13,
Apoe, Sult1a1, Cdipt, Tpd52l2, Rnf130, Ubr7, Tbca, Adtrp, Rbm39, Aldh3a2, Rab5if, Tbce, Glyatl2, Rnase4, Chmp5, Tcp1, Tceal9, Ccz1, Hnrnpm, Enpp3, Rpl23, Rpp14, Mrpl17, Cxxc5, Lhpp,
Avpr1a, Uba2, Ndufb11, Upb1, Cdc50a, Yipf1, Psma4, Mrps35, Mfge8, Rps8, Nrep, Dusp3, Apoc1, Nfe2l2, Klf6, Cdo1, Plbd2, Anapc5, Gchfr, Son, Rras, Akr7a3, Serbp1, Acaa1b, Rps19,
Plaat3, Uqcrh, Tfrc, Decr1, Ppfibp1, Ndufa5, Ywhah, LOC100910973, Tgm2, Cd302, Micos10, Ltap1, Cox7a2l, Eef1b2, Mtarc2, Hnrnpk, Rida, Lamtor2, Yrdc, Sox4, Alcam, Hsbp1, Rarres2, Alb, Fth1,
Ammecr1l, Pnrc1, Sypl1, Psme2, Psmb9, Ndfip1, Sorbs2, Pacc1, Nedd4, B3galnt1, Mrps25, Ube2e2, Serpinb9, Pah, Psmc1, Hspa8, Apoa2, Tmem205, Snw1, Chchd3, Selenof, Tmem11, Bcas2, Rhoc, Cp,
Itih3, Msrb1, Prr13, Vegfa, Tmem128, Tmem176a, Dhrs1, Cdc42, Hadh, Lcat, Dcakd, Psme1, Rpl21, St3gal6, Mrpl43, Grpel1, Cav1, Tsen34, Rpl6, Mrps33, Acta1, Kgd4, Ugp2, Ndufa3, Fbxl5,
Mpc1, Calm3, Palm2akap2, Cxcl11, Nme2, Sod2, Ilk, Myadm, Mrps7, Gbe1, Arl2bp, Acadl, Crym, Park7, Bcap31, Tpt1, Snx5, Plpbp, Nlgn2, Commd8, Fcgrt, Vps72, Vmp1, Gstt3, Memo1,
Cstb, Ddx6, Pon2, RGD1561181, Cops9, Carhsp1, Clp1, Trappc13, Timm10, UGT1A6, Hrg, Ptrh2, C13h1orf115, Nnt, Auh, Psmb10, Map3k12, Babam2, Serf2, Btf3, Mgmt, Snrnp27, LOC120101643, Rbbp7, Ppif,
Cpne3, Sorbs1, Asgr1, Ube2g2, Bmp1, Tubb4b, Skic8, Cdh17, Stt3b, Sdf4, Prdx1, Mpnd, Rps20, Pigr, Mrps12, C9, Serpina10, Mkln1, Selenoh, C2, Furin, Ddi2, Fundc1, Cox7b, Prph,
Tnfrsf12a, Trappc1, Washc3, Dnpep, Uhrf2, Cisd1, Krcc1, Apcs, Slc31a2, RGD1563521, Acaa2, Srsf11, Ipo7, Mtx2, Tagln2, Mrpl16, Wdr1, Cmc1, Mtch2, Bkgd, Ccni, Acadvl, Reep6, Txndc15, Spp2,
Manba, Uqcrc2, Zfp36l1, Rbis, Bnip3l, Ebpl, Zfand6, Cpb2, Dram2, Btbd1, Mal2, Ctsf, Ankrd13c, Rad23b, Cxcl16, Tram1, Cyb5a, Mier1, Tm4sf4, Mrpl53, Eci3, Cops6, Gadd45gip1, Rnls, Lamp2,
Sar1b, Wfdc2, Lurap1l, S100a16

Set: Celecoxib-100 uM in DMSO-Rat-Primary rat hepatocytes-1d
